Set: Buspirone-196 mg/kg in CMC-Rat-Heart-1d
Species: Rattus norvegicus
Database: Enrichr library DrugMatrix
Set type: genes differentially expressed in rat or human cells and tissues after a compound
Resource: https://ntp.niehs.nih.gov/drugmatrix/

Up-regulated or higher (277):
Abra Acaa2 Acadl Acadm Acads Acadvl Acat1 Actn2 Acy1 Adamts1 Adgre5 Adora3 Adprhl1 Afg3l2 Agrn Akr1b1 Alas1 Alpk3 Ankmy2 Ap2m1 Arhgef12 Arl8b Atf3 Atp1b1 Atp2b1
Atp5f1a Atp5f1d Babam2 Bag3 Baiap2 Baz1b Bckdhb Bhlhe41 Bola1 Brox Bud31 C13h1orf115 C1h19orf81 Ca14 Cblb Ccdc141 Ccl5 Ccng1 Cd74 Cdv3l1 Chchd3 Ckm Clic2 Clic5 Clk4
Clpx Coa5 Commd8 Cops6 Cops9 Cox14 Cox18 Cox7b Cox8b Cpd Cpt1b Csrp3 Ctnnal1 Ctsf Cul3 Cuta Dab2ip Dcxr Ddc Ddx6 Decr1 Dgat2 Dhrs7c Diaph1 Dlc1
Dnajc15 Dram2 Dsp Echdc2 Eef2 Efr3a Ehd1 Ehd2 Eif4ebp1 Eif5 Eif5b-ps1 Emc10 Etf1 Etfb Fabp4 Fahd2a Fam162a Fam98a Fcgrt Fmnl3 Folr1 Fth1 Fundc1 Furin G3bp2
Gadd45a Gda Gfpt2 Glod5 Glul Gpc1 Gpihbp1 Gpr21 Gstp1 Habp4 Hadhb Hcfc1r1 Herpud1 Hhatl Hip1 Hmg20b Hnrnpm Hrc Hrg Hspa8 Hspb6 Htra3 Ip6k1 Ipo13 Itgb1bp2
Ivd Kcna2 Kcnk3 Klc1 Klf9 Kmt2b Lamp1 Lamtor2 Laptm4b Larp4b Ldb3 Ldhal1 Ldhb Lmcd1 Lmod2 LOC100125365 Lrg1 Luc7l2 Macrod1 Man2c1 Marchf6 Mdh2 Med25 Mfn2 Mllt6
Mlycd Mpnd Mrfap1 Mrpl16 Mrpl28 Mrpl30 Mrpl42 Mrpl43 Mrps12 Mrps35 Mrps9 Msl2 Mxd4 Mybpc3 Mylk3 Mypn Ncoa1 Ndufa10l1 Ndufa3 Ndufa5 Ndufb5 Ndufb8 Ndufs7 Nek9 Nexn
Nisch Nme2 Nomo1 Nop53 Notch1 Oxr1 Pabir1 Pan3 Park7 Pde4dip Pdk2 Pdk4 Pdlim3 Pdp1 Penk Perp Pklr Pkp2 Plbd2 Plcd1 Plec Pmpca Pnpla2 Ppargc1a Ppp1r9b
Prickle1 Prodh1 Psma4 Psma6 Psmb7 Psmc2 Psmd4 Ptp4a3 Ptpa Ptpn11 Pyroxd2 Rab11fip5 Rab29 Ramp2 Rapgef5 Rbms2 Rbpms2 Rere Retsat Rhot1 Rnasek Rnf10 Rpl23 Rpp14 Rrp7a
Rtn2 S100a16 Sars1 Scn7a Serbp1 Serf2 Shank3 Slc12a7 Slc25a30 Son Sorbs1 Spop Srrm2 Stat3 Suclg1 Sult1a1 Swi5 Tcea3 Tcf4 Tcp11l2 Tfam Tie1 Timm8a1 Tle5 Tln1
Tmem38a Tnfrsf12a Tnfsf12 Tnni3 Tns1 Trak1 Trim72 Tsen34 Tspan12 Ttc1 Ttn Txnip Tyrobp Ube2b Ubl3 Ubr4 Use1 Usf2 Usp2 Vamp5 Vegfb Wbp1l Wbp2 Xirp1 Yipf1
Ypel3 Zfp36l2

Down-regulated or lower (323):
Abi1, Abi3bp, Ackr3, Acsl1, Acta1, Acta2, Adamtsl4, Akr1a1, Amhr2, Anxa1, Anxa5, Apln, Araf, Arf4, Arid2, Asic3, Atad1, Atp5f1c, Atp5mc1, Atp5mc2, Atp5mc3, Atp5pb, Atp5po, Azi2, Baat,
Bgn, Bmal1, Bola3, Bri3, Btbd1, Bzw1, Bzw2, C10h5orf15, C1h11orf58, C1h19orf12, C1qbp, Calm2, Calm3, Casq2, Cav1, Cavin1, Cbx6, Ccdc80, Ccn2, Ccn3, Ccnd2, Cd36, Cd48, Cdc42, Cfl1,
Chpt1, Churc1, Ciao2b, Cidea, Cisd1, Clic4, Cltc, Cnn1, Col4a1, Col4a5, Col5a1, Col6a1, Col6a3, Copa, Copb2, Cox17, Cox5a, Cox6a2, Cox7a2l, Crym, Cs, Csrp1, Ctbp1, Cxcl12, Cyb5a,
Cycs, Cyp51, Dcn, Ddx27, Dek, Dennd5a, Depp1, Dlat, Dmac1, Dnpep, Dstn, Dynll1, Dyrk2, Echs1, Eci3, Eef1g, Egln1, Egln3, Ehd4, Eln, Fam111a, Fam174a, Fblim1, Fbln5, Fech,
Fermt2, Fhl2, Fkbp1a, Flna, Fyttd1, G0s2, Gask1b, Gatad1, Gdi2, Gfm1, Ghdc, Gipc2, Gja1, Gnb1, Grn, Gyg1, Gypc, Hacd1, Hfe, Hipk1, Hltf, Hmga2, Hmgn1, Hnrnpa1, Hnrnpk,
Hopx, Hprt1, Hsbp1, Hspa5, Hspe1, Ibsp, Id3, Idh3a, Igfbp3, Igfbp5, Itgb1, Itm2c, Kansl2, Kdelr1, Kdelr2, Kgd4, Klhl7, Pnp, Lamp2, Lamtor1, Lamtor3, Ldaf1, Ldha, Lhfpl6, Lix1l,
LOC100910973, LOC690109, Loxl1, Ltap1, Lum, Maf1, Mag, Manf, Marcks, Mat2b, Mcee, Mcrip2, Mfap5, Mgp, Mims1, Mlip, Mpc1, Mrpl18, Mrpl27, Mrpl45, Mrps5, Myh11, Myl3, Nap1l4, Ndfip1,
Ndufaf8, Ndufb11, Ndufb7, Nedd8, Nek7, Nfib, Nlgn2, Nme1, Nnt, Npc2, Npm1, Nrep, Nudt4, Osbpl9, P4hb, Pcbp1, Pcolce, Pcsk6, Pdk1, Pecr, Pgam1, Pgap6, Pgk1, Phb2, Pkdcc,
Pla2g5, Plaa, Plac8, Plekhb2, Pln, Plpp3, Plpp7, Pmp22, Pnrc2, Pole4, Popdc2, Postn, Ppa1, Ppif, Ppp1cc, Ppp1r14c, Ppp2ca, Ppp2r1b, Prdx1, Prph, Prps1, Psma1, Rab21, Rab3a, Rack1,
Rangrf, Rarres2, Rbpms, Rcan2, RGD1561181, Rhoc, Rnf7, Rock2, Rpl10, Rpl10a, Rpl29, Rpl32, Rpl39, Rpl6, Rps10, Rps15, Rps17, Rps19, Rps20, Rps3a, Rps8, Rpsa, Rrad, Rtl8a, S100a4,
Sccpdh, Schip1, Sdcbp, Sdhd, Sec11a, Selenof, Selenop, Septin2, Serp1, Sert1, Sft2d1, Sh3bgr, Shmt2, Slain2, Slc25a3, Slc25a4, Slc2a4, Slc38a2, Sln, Smad5, Smim7, Snapin, Snw1, Snx3, Sod2,
Sparc, Spcs3, Src, Srsf5, Stard7, Strn4, Sub1, Sumo3, Tagln, Tagln2, Tbca, Tceal9, Tfrc, Tgm2, Timm17a, Timm21, Timm23, Tjp1, Tln2, Tmcc2, Tmed10, Tmed2, Tmed7, Tmem14c, Tmod1,
Tnni3k, Tomm22, Tpm1, Tpm2, Tpm4, Tppp3, Tpt1, Tspan3, Tuba1b, Tubb4b, Txndc12, Uba3, Uqcrc2, Uso1, Vdac2, Vim, Vwf, Wls, Wsb2, Ybx1, Ybx3, Ythdf3, Ywhah
